nordihydroguaiaretic acid-4447
Homo sapiens, Harmonizome dataset CMAP Signatures of Differentially Expressed Genes for Small Molecules

Set type: small molecule perturbation
Association: gene-small molecule associations by differential expression of gene following small molecule perturbation
Measurement: gene expression by microarray

Increased expression (100):
- ABCG1 (ATP binding cassette subfamily G member 1)
- ACO2 (aconitase 2)
- ACRV1 (acrosomal vesicle protein 1)
- AGBL2 (AGBL carboxypeptidase 2)
- AKT2 (AKT serine/threonine kinase 2)
- ANK2 (ankyrin 2)
- ANO2 (anoctamin 2)
- APOF (apolipoprotein F)
- CA12 (carbonic anhydrase 12)
- CACFD1 (calcium channel flower domain containing 1)
- CACNA1D (calcium voltage-gated channel subunit alpha1 D)
- CALCR (calcitonin receptor)
- CCR2 (C-C motif chemokine receptor 2)
- CD22 (CD22 molecule)
- CDC25C (cell division cycle 25C)
- CDH15 (cadherin 15)
- CH25H (cholesterol 25-hydroxylase)
- CILP (cartilage intermediate layer protein)
- CLIC5 (CLIC family member 5)
- COL8A2 (collagen type VIII alpha 2 chain)
- CSF2RB (colony stimulating factor 2 receptor subunit beta)
- DOK2 (docking protein 2)
- FGF1 (fibroblast growth factor 1)
- FGF16 (fibroblast growth factor 16)
- FLJ22184
- FYB1 (FYN binding protein 1)
- GAD2 (glutamate decarboxylase 2)
- GEMIN7 (gem nuclear organelle associated protein 7)
- GNAO1 (G protein subunit alpha o1)
- GUCA2A (guanylate cyclase activator 2A)
- GZMM (granzyme M)
- HAP1 (huntingtin associated protein 1)
- HEG1 (heart development protein with EGF like domains 1)
- HSD17B6 (hydroxysteroid 17-beta dehydrogenase 6)
- KANSL3 (KAT8 regulatory NSL complex subunit 3)
- KCNN2 (potassium calcium-activated channel subfamily N member 2)
- KLRD1 (killer cell lectin like receptor D1)
- LMO1 (LIM domain only 1)
- LY6G6E (lymphocyte antigen 6 family member G6E (pseudogene))
- MAP3K13 (mitogen-activated protein kinase kinase kinase 13)
- MAP7D3 (MAP7 domain containing 3)
- MARK1 (microtubule affinity regulating kinase 1)
- MBD2 (methyl-CpG binding domain protein 2)
- MC1R (melanocortin 1 receptor)
- MS4A1 (membrane spanning 4-domains A1)
- MT3 (metallothionein 3)
- MTHFR (methylenetetrahydrofolate reductase)
- MUC8 (mucin 8)
- NDUFB7 (NADH:ubiquinone oxidoreductase subunit B7)
- NECTIN1 (nectin cell adhesion molecule 1)
- NEK1 (NIMA related kinase 1)
- NHERF4 (NHERF family PDZ scaffold protein 4)
- NPIPB15 (nuclear pore complex interacting protein family member B15)
- NPTX1 (neuronal pentraxin 1)
- NRF1 (nuclear respiratory factor 1)
- NRXN3 (neurexin 3)
- OSGIN2 (oxidative stress induced growth inhibitor family member 2)
- OVOL1 (ovo like transcriptional repressor 1)
- PCSK6 (proprotein convertase subtilisin/kexin type 6)
- PFKFB2 (6-phosphofructo-2-kinase/fructose-2,6-biphosphatase 2)
- PKNOX2 (PBX/knotted 1 homeobox 2)
- PLCG1 (phospholipase C gamma 1)
- PLIN2 (perilipin 2)
- PPIL2 (peptidylprolyl isomerase like 2)
- PRDM1 (PR/SET domain 1)
- PROM1 (prominin 1)
- PSG3 (pregnancy specific beta-1-glycoprotein 3)
- PTPN11 (protein tyrosine phosphatase non-receptor type 11)
- RAB33A (RAB33A, member RAS oncogene family)
- RAP1GAP (RAP1 GTPase activating protein)
- RAPGEF3 (Rap guanine nucleotide exchange factor 3)
- RBFOX1 (RNA binding fox-1 homolog 1)
- RUNX1 (RUNX family transcription factor 1)
- SCGB1D1 (secretoglobin family 1D member 1)
- SCN11A (sodium voltage-gated channel alpha subunit 11)
- SFRP1 (secreted frizzled related protein 1)
- SLC5A2 (solute carrier family 5 member 2)
- SLC6A2 (solute carrier family 6 member 2)
- SMPD2 (sphingomyelin phosphodiesterase 2)
- SP110 (SP110 nuclear body protein)
- ST7L (suppression of tumorigenicity 7 like)
- STC1 (stanniocalcin 1)
- SYCE1L (synaptonemal complex central element protein 1 like)
- TAF7L (TATA-box binding protein associated factor 7 like)
- TAPT1 (transmembrane anterior posterior transformation 1)
- TBC1D2B (TBC1 domain family member 2B)
- TBKBP1 (TBK1 binding protein 1)
- TCN2 (transcobalamin 2)
- TFF3 (trefoil factor 3)
- TMPRSS2 (transmembrane serine protease 2)
- TNFAIP2 (TNF alpha induced protein 2)
- TRAPPC9 (trafficking protein particle complex subunit 9)
- TRIM49 (tripartite motif containing 49)
- TRIO (trio Rho guanine nucleotide exchange factor)
- TRO (trophinin)
- TSBP1 (testis expressed basic protein 1)
- UCN (urocortin)
- VPS50 (VPS50 subunit of EARP/GARPII complex)
- WAS (WASP actin nucleation promoting factor)
- ZNF334 (zinc finger protein 334)

Decreased expression (99):
- LINC00597 (long independently transcribed non-coding RNA 597)
- ME3 (malic enzyme 3)
- CBX8 (chromobox 8)
- H3C8 (H3 clustered histone 8)
- GNA13 (G protein subunit alpha 13)
- A1CF (APOBEC1 complementation factor)
- ZNF408 (zinc finger protein 408)
- H3C2 (H3 clustered histone 2)
- H2AC17 (H2A clustered histone 17)
- LINS1 (lines homolog 1)
- TIMM50 (translocase of inner mitochondrial membrane 50)
- NEIL3 (nei like DNA glycosylase 3)
- IL12A (interleukin 12A)
- H4C5 (H4 clustered histone 5)
- CCDC85C (coiled-coil domain containing 85C)
- TPRA1 (transmembrane protein adipocyte associated 1)
- MX1 (MX dynamin like GTPase 1)
- F3 (coagulation factor III, tissue factor)
- NBEAL2 (neurobeachin like 2)
- POMT1 (protein O-mannosyltransferase 1)
- KBTBD11 (kelch repeat and BTB domain containing 11)
- DENND2D (DENN domain containing 2D)
- FBRS (fibrosin)
- PCDHGB5 (protocadherin gamma subfamily B, 5)
- GATC (glutamyl-tRNA amidotransferase subunit C)
- CENPQ (centromere protein Q)
- NPFFR1 (neuropeptide FF receptor 1)
- PPP1R3C (protein phosphatase 1 regulatory subunit 3C)
- MYH15 (myosin heavy chain 15)
- INCENP (inner centromere protein)
- AURKC (aurora kinase C)
- GPRIN2 (G protein regulated inducer of neurite outgrowth 2)
- DNAJA4 (DnaJ heat shock protein family (Hsp40) member A4)
- TOMM22 (translocase of outer mitochondrial membrane 22)
- AOC2 (amine oxidase copper containing 2)
- SCGB2A2 (secretoglobin family 2A member 2)
- PRKG2 (protein kinase cGMP-dependent 2)
- DBF4B (DBF4B-CDC7 kinase regulatory subunit)
- ZW10 (zw10 kinetochore protein)
- SLC3A1 (solute carrier family 3 member 1)
- C1QTNF1 (C1q and TNF related 1)
- FRMD1 (FERM domain containing 1)
- HNRNPA3P1 (heterogeneous nuclear ribonucleoprotein A3 pseudogene 1)
- AKIP1 (A-kinase interacting protein 1)
- TESK1 (testis associated actin remodelling kinase 1)
- GNAZ (G protein subunit alpha z)
- HDAC11 (histone deacetylase 11)
- SLC16A10 (solute carrier family 16 member 10)
- COBL (cordon-bleu WH2 repeat protein)
- BCAS3 (BCAS3 microtubule associated cell migration factor)
- GLB1L2 (galactosidase beta 1 like 2)
- IL4R (interleukin 4 receptor)
- H2AC14 (H2A clustered histone 14)
- IPO8 (importin 8)
- SCARA3 (scavenger receptor class A member 3)
- EN1 (engrailed homeobox 1)
- ANKH (ANKH inorganic pyrophosphate transport regulator)
- DTX2 (deltex E3 ubiquitin ligase 2)
- C14orf93 (chromosome 14 open reading frame 93)
- ADGRB2 (adhesion G protein-coupled receptor B2)
- RAP1GAP2 (RAP1 GTPase activating protein 2)
- SLC66A1 (solute carrier family 66 member 1)
- PIN1 (peptidylprolyl cis/trans isomerase, NIMA-interacting 1)
- SIRT2 (sirtuin 2)
- H1-3 (H1.3 linker histone, cluster member)
- GNG7 (G protein subunit gamma 7)
- MINDY3 (MINDY lysine 48 deubiquitinase 3)
- FAABTP (fatty acid amide binding transmembrane protein)
- ZNF623 (zinc finger protein 623)
- PID1 (phosphotyrosine interaction domain containing 1)
- HOXC13 (homeobox C13)
- HOXA4 (homeobox A4)
- EPN3 (epsin 3)
- IL12RB1 (interleukin 12 receptor subunit beta 1)
- MTMR6 (myotubularin related protein 6)
- SLC25A40 (solute carrier family 25 member 40)
- ZNF286A (zinc finger protein 286A)
- MGP (matrix Gla protein)
- C1QTNF3 (C1q and TNF related 3)
- TNFSF12 (TNF superfamily member 12)
- H4C3 (H4 clustered histone 3)
- SLC22A14 (solute carrier family 22 member 14)
- H2BC4 (H2B clustered histone 4)
- TUBA3C (tubulin alpha 3c)
- SCN9A (sodium voltage-gated channel alpha subunit 9)
- RNF125 (ring finger protein 125)
- SPEG (striated muscle enriched protein kinase)
- DDX6 (DEAD-box helicase 6)
- OLFML2B (olfactomedin like 2B)
- H3C3 (H3 clustered histone 3)
- MTA2 (metastasis associated 1 family member 2)
- CCDC106 (coiled-coil domain containing 106)
- MGC12488
- MRPL44 (mitochondrial ribosomal protein L44)
- PLEKHO2 (pleckstrin homology domain containing O2)
- ZNF446 (zinc finger protein 446)
- CFAP69 (cilia and flagella associated protein 69)
- FUT4 (fucosyltransferase 4)
- LIPG (lipase G, endothelial type)
